Gene set: Obstructive azoospermia cases abnormalities observed, PMC6477738 (Table1)
Species: Homo sapiens
Database: Enrichr library Table Mining of CRISPR Studies
Study: PMC6477738
Set type: hits from tables of published CRISPR screens

Genes (24):
- ADGRG2 (adhesion G protein-coupled receptor G2)
- CFTR (CF transmembrane conductance regulator)
- DMC1 (DNA meiotic recombinase 1)
- DNAH6 (dynein axonemal heavy chain 6)
- MAGEB4 (MAGE family member B4)
- MCM8 (minichromosome maintenance 8 homologous recombination repair factor)
- MEI1 (meiotic double-stranded break formation protein 1)
- MEIOB (meiosis specific with OB-fold)
- NPAS2 (neuronal PAS domain protein 2)
- PANK2 (pantothenate kinase 2)
- PSMC3IP (PSMC3 interacting protein)
- SLC9A3 (solute carrier family 9 member A3)
- SPINK2 (serine peptidase inhibitor Kazal type 2)
- STX2 (syntaxin 2)
- SYCE1 (synaptonemal complex central element protein 1)
- TAF4B (TATA-box binding protein associated factor 4b)
- TDRD7 (tudor domain containing 7)
- TDRD9 (tudor domain containing 9)
- TEX11 (testis expressed 11)
- TEX14 (testis expressed 14, intercellular bridge forming factor)
- TEX15 (testis expressed 15, meiosis and synapsis associated)
- USP9Y (ubiquitin specific peptidase 9 Y-linked)
- XRCC2 (X-ray repair cross complementing 2)
- ZMYND15 (zinc finger MYND-type containing 15)
